Organism: Homo sapiens
Source: Harmonizome dataset Tahoe Therapeutics Tahoe 100M Perturbation Atlas
Set type: drug perturbation
Association: gene-drug perturbation associations by differential expression of gene following drug perturbation
Measurement: gene expression by RNA-seq

Increased expression (100):
ERO1A, FAM13A, CYP24A1, THSD4, CEACAM6, UBC, PITPNC1, NDRG1, NAMPT, LRP1B, H1-0, PTPRM, PDE4D, FNDC3B, GRAMD1B, TMSB10, STC1, CEMIP, SEC61G, ZMYND8, KMT2E, GPRC5A, BAIAP2L1, TMEM165, GBE1,
PTPN12, PKM, IGFBP3, HERC4, RPL4, MT2A, PTPRJ, BIRC3, TANC2, RNF145, KDM6A, SMAD3, CST3, GRB10, CDCP1, ANKRD12, AREG, KCNMA1, CES1, SDC4, SLC38A1, UBA6, CPE, SLMAP, KANSL1,
KCMF1, NDUFV2, P4HA1, CAPZA2, GCLC, MSN, PDE8A, SHANK2, EGLN3, AKAP12, MARK3, PPP2R2A, TPD52, SOD2, TBC1D8, RICTOR, CTSL, NGLY1, AKR1C1, PLOD2, CD163L1, USP34, HOOK2, CXCL8, RNF149,
TMEM45B, MGST1, ITGA2, ZNF292, RREB1, ABCC3, WAC, BTG1, ACSL3, SERPINE2, GNPDA1, MACF1, EFNA5, SLC2A1, SLCO4A1, ESYT2, ATG7, MAP4K4, PTMA, RNF24, PTGS2, RAP1B, ADAM17, ARID2, S100A9

Decreased expression (100):
- EGFR (epidermal growth factor receptor)
- GAPDH (glyceraldehyde-3-phosphate dehydrogenase)
- HDLBP (high density lipoprotein binding protein)
- TES (testin LIM domain protein)
- TXNRD1 (thioredoxin reductase 1)
- HSP90B1 (heat shock protein 90 beta family member 1)
- TPT1 (tumor protein, translationally-controlled 1)
- ANXA2 (annexin A2)
- PCBP2 (poly(rC) binding protein 2)
- MYOF (myoferlin)
- RPS3 (ribosomal protein S3)
- EEF2 (eukaryotic translation elongation factor 2)
- LOC112694756 (uncharaterized LOC112694756)
- CANX (calnexin)
- VOPP1 (VOPP1 WW domain binding protein)
- LDHA (lactate dehydrogenase A)
- VCL (vinculin)
- AKAP9 (A-kinase anchoring protein 9)
- ASPH (aspartate beta-hydroxylase)
- GOLGB1 (golgin B1)
- TMTC2 (transmembrane O-mannosyltransferase targeting cadherins 2)
- EXT1 (exostosin glycosyltransferase 1)
- ANKHD1 (ankyrin repeat and KH domain containing 1)
- HYOU1 (hypoxia up-regulated 1)
- ZC3H11A (zinc finger CCCH-type containing 11A)
- MORF4L2 (mortality factor 4 like 2)
- HSPA5 (heat shock protein family A (Hsp70) member 5)
- MYL12A (myosin light chain 12A)
- JAK1 (Janus kinase 1)
- BLZF1 (basic leucine zipper nuclear factor 1)
- RPL35A (ribosomal protein L35a)
- GFPT1 (glutamine--fructose-6-phosphate transaminase 1)
- NABP1 (nucleic acid binding protein 1)
- TTC3 (tetratricopeptide repeat domain 3)
- DYNC1H1 (dynein cytoplasmic 1 heavy chain 1)
- PLEC (plectin)
- RABGEF1 (RAB guanine nucleotide exchange factor 1)
- SPDYA (speedy/RINGO cell cycle regulator family member A)
- ZBTB20 (zinc finger and BTB domain containing 20)
- SEC31A (SEC31 homolog A, COPII component)
- RPS12 (ribosomal protein S12)
- SMYD3 (SET and MYND domain containing 3)
- ARL6IP1 (ARL6 interacting reticulophagy regulator 1)
- MGAT4C (MGAT4 family member C)
- DNAJC3 (DnaJ heat shock protein family (Hsp40) member C3)
- MKI67 (marker of proliferation Ki-67)
- UGDH (UDP-glucose 6-dehydrogenase)
- RPL8 (ribosomal protein L8)
- CEP350 (centrosomal protein 350)
- RPL11 (ribosomal protein L11)
- RPLP0 (ribosomal protein lateral stalk subunit P0)
- RPL7 (ribosomal protein L7)
- PJA2 (praja ring finger ubiquitin ligase 2)
- PABPC1 (poly(A) binding protein cytoplasmic 1)
- LRP12 (LDL receptor related protein 12)
- CAPN2 (calpain 2)
- SLC9D1 (solute carrier family 9 member D1)
- DDX5 (DEAD-box helicase 5)
- ARCN1 (archain 1 coat protein complex I subunit delta)
- MCTP1 (multiple C2 and transmembrane domain containing 1)
- EIF3H (eukaryotic translation initiation factor 3 subunit H)
- SEMA3C (semaphorin 3C)
- LRBA (LPS responsive beige-like anchor protein)
- ANK3 (ankyrin 3)
- RPL31 (ribosomal protein L31)
- ABL2 (ABL proto-oncogene 2, non-receptor tyrosine kinase)
- RACK1 (receptor for activated C kinase 1)
- DSPP (dentin sialophosphoprotein)
- ARIH1 (ariadne RBR E3 ubiquitin protein ligase 1)
- PSME4 (proteasome activator subunit 4)
- BZW1 (basic leucine zipper and W2 domains 1)
- TAS2R14 (taste 2 receptor member 14)
- CAV1 (caveolin 1)
- ANKRD17 (ankyrin repeat domain 17)
- GM2A (ganglioside GM2 activator)
- MLEC (malectin)
- INTS6 (integrator complex subunit 6)
- ST14 (ST14 transmembrane serine protease matriptase)
- LMAN1 (lectin, mannose binding 1)
- RPL12 (ribosomal protein L12)
- JMJD1C (jumonji domain containing 1C)
- SEPTIN2 (septin 2)
- TBC1D22A (TBC1 domain family member 22A)
- HNRNPH1 (heterogeneous nuclear ribonucleoprotein H1)
- LTN1 (listerin E3 ubiquitin protein ligase 1)
- ARGLU1 (arginine and glutamate rich 1)
- NSUN6 (NOP2/Sun RNA methyltransferase 6)
- SLTM (SAFB like transcription modulator)
- DSCAM (DS cell adhesion molecule)
- KIAA1328 (KIAA1328)
- SLC6A6 (solute carrier family 6 member 6)
- PDIA3 (protein disulfide isomerase family A member 3)
- KIAA0232 (KIAA0232)
- PRELID2 (PRELI domain containing 2)
- MYO9A (myosin IXA)
- HNRNPC (heterogeneous nuclear ribonucleoprotein C)
- PPFIA1 (PPFI scaffold protein A1)
- REL (REL proto-oncogene, NF-kB subunit)
- NIPBL (NIPBL cohesin loading factor)
- ARHGAP5 (Rho GTPase activating protein 5)

Gene list: Regorafenib_NCI-H1573
Regorafenib perturbation in NCI-H1573 cell line (Tahoe Therapeutics)
